BRD-K50204028_-666_HA1E_6.0_h_10.0_um
Homo sapiens, Harmonizome dataset LINCS L1000 CMAP Signatures of Differentially Expressed Genes for Small Molecules

Set type: small molecule perturbation
Association: gene-small molecule associations by differential expression of gene following small molecule perturbation
Measurement: gene expression by L1000 assay

Increased expression (39):
- FOLR1 (folate receptor alpha)
- NDRG2 (NDRG family member 2)
- SLC11A2 (solute carrier family 11 member 2)
- CHI3L1 (chitinase 3 like 1)
- EFS (embryonal Fyn-associated substrate)
- RTN1 (reticulon 1)
- LYZ (lysozyme)
- SNX10 (sorting nexin 10)
- MT1H (metallothionein 1H)
- CLEC2B (C-type lectin domain family 2 member B)
- CP (ceruloplasmin)
- MT2A (metallothionein 2A)
- SLC2A3 (solute carrier family 2 member 3)
- TBX3 (T-box transcription factor 3)
- MT1F (metallothionein 1F)
- MT1X (metallothionein 1X)
- CCL5 (C-C motif chemokine ligand 5)
- IGFBP2 (insulin like growth factor binding protein 2)
- CRABP2 (cellular retinoic acid binding protein 2)
- LPAR6 (lysophosphatidic acid receptor 6)
- VEGFA (vascular endothelial growth factor A)
- HSP90B1 (heat shock protein 90 beta family member 1)
- PLBD1 (phospholipase B domain containing 1)
- GLUL (glutamate-ammonia ligase)
- MT1G (metallothionein 1G)
- NCAM1 (neural cell adhesion molecule 1)
- MKNK1 (MAPK interacting serine/threonine kinase 1)
- LUM (lumican)
- FCGBP (Fc gamma binding protein)
- 1060P11.3
- RBP1 (retinol binding protein 1)
- TGFBR3 (transforming growth factor beta receptor 3)
- TWF1 (twinfilin actin binding protein 1)
- RGS2 (regulator of G protein signaling 2)
- RARRES1 (retinoic acid receptor responder 1)
- QPCT (glutaminyl-peptide cyclotransferase)
- GABRP (gamma-aminobutyric acid type A receptor subunit pi)
- LCN2 (lipocalin 2)
- PLSCR3 (phospholipid scramblase 3)

Decreased expression (28):
- ACOT7 (acyl-CoA thioesterase 7)
- CDH11 (cadherin 11)
- CLIC4 (CLIC family member 4)
- COG2 (component of oligomeric golgi complex 2)
- CYFIP2 (cytoplasmic FMR1 interacting protein 2)
- EFNB2 (ephrin B2)
- ENPP2 (ectonucleotide pyrophosphatase/phosphodiesterase 2)
- FIS1 (fission, mitochondrial 1)
- GRAMD2B (GRAM domain containing 2B)
- GSTM3 (glutathione S-transferase mu 3)
- H1-0 (H1.0 linker histone)
- HMGCS2 (3-hydroxy-3-methylglutaryl-CoA synthase 2)
- IGSF3 (immunoglobulin superfamily member 3)
- IMPA2 (inositol monophosphatase 2)
- ISOC1 (isochorismatase domain containing 1)
- KCNN3 (potassium calcium-activated channel subfamily N member 3)
- MET (MET proto-oncogene, receptor tyrosine kinase)
- MYLK (myosin light chain kinase)
- PMEPA1 (prostate transmembrane protein, androgen induced 1)
- QKI (QKI, KH domain containing RNA binding)
- RGS5 (regulator of G protein signaling 5)
- RPL39L (ribosomal protein L39 like)
- RPS5 (ribosomal protein S5)
- SLC4A4 (solute carrier family 4 member 4)
- SPTBN1 (spectrin beta, non-erythrocytic 1)
- TFAP2B (transcription factor AP-2 beta)
- TJP2 (tight junction protein 2)
- TLR4 (toll like receptor 4)
